Perturbed factor: REST (DataSet_01_145)
Species: Homo sapiens
Database: KnockTF
Method: differential expression after knockdown or knockout of a transcription factor or cofactor; direction is not given

Most changed genes, in the source's order (500):
SCG3, SCG2, L1CAM, ACTL6B, CACNG2, RUNDC3A, CHGA, PTPRN, MMP24, UNC13A, GNRHR, MIR153-1, MIR299, CPNE4, CYP21A2, GLRA2, REST, CYP19A1, CPLX2, CHGB, CHRNB2, SNORD114-26, VCAN, XKR7, SPINK5,
GPR19, SLC7A14, DOCK11, HPCA, SEZ6, SYP, KCND2, OGFRL1, SNORD114-3, FST, SNAP25, NFE2L3, MIR382, LRRK2, SNORD114-2, CRTAC1, SLC9A2, LHFPL5, SEZ6L, CPLX1, FBN2, IGF1, AP3B2, ALK, KCNN2,
SULT1E1, TFPI2, KIAA0408, CALB1, HSD3B2, HSPB8, GOLGA7B, VGF, MEG3, LYVE1, MIR377, SNORD59A, LRP12, GNG2, SMPD3, ATP2B2, SNORD45C, ST8SIA4, MIR221, SNORD45B, SFT2D1, FGFR4, KITLG, MPP3, ID3,
DSG2, MIR154, MC2R, CLSTN2, FGF13, RCBTB1, FLRT3, SNORD5, NOTCH1, SYN1, GDAP1L1, JCHAIN, PAX5, DSP, KCNH8, SNORD114-6, PLSCR4, GBP2, CD44, FBXO32, NKD1, WNT4, GCH1, UNC5C, MAL2,
EPB41L4A, SCARNA7, GPR37, TAS2R4, MAP1B, ELOVL3, TNFAIP3, LNPEP, KCNH6, ODAM, KLHL4, SLC20A2, DACT1, MIR503, CCDC92, COL15A1, INA, DKK2, SNORD54, CADM3, RTN2, KCNC2, MOXD1, PAPSS2, ASCL1,
REEP1, NAA40, ADRA2C, SNORD58A, THSD4, DOK5, CELF3, XKRX, SNORD59B, B4GALNT3, GFRA2, GRAMD1B, SNORD104, RASA3, VPREB3, SLC16A10, PDE8B, MIR134, CCDC80, AMDHD1, KLF7, SPP1, OR2L8, GRPR, NR4A3,
SNORD28, MIR494, NRSN1, SNORD113-4, CNTNAP2, LRRN1, ABCC4, BCL2L1, RNF43, SNORD36B, SH3RF1, CCL22, CTTNBP2, VCAM1, SV2B, SPRING1, FAM110B, KCNC3, ABLIM1, PTPRN2, PGM5, DPY19L1, NEK6, SYNE2, STX1A,
NR4A2, SNORD41, CDC14B, CA2, EHF, APCDD1, CACNA2D1, RCAN3, KLK4, GCNA, NDP, HOMER1, HMOX1, PALMD, ATXN1, HSPB7, KIT, TMEM229B, PTS, ITIH4, FAT1, SNORA61, EFNA3, KLHL28, SCARNA9,
CATSPERT, INTS2, SNORD12C, ATCAY, SNCAIP, DNAJC6, UTS2, ITPR1, CXCR4, SNORD51, ITGA6, BZW2, SNORA49, TRIB1, SLC1A1, ARHGEF6, FGF9, TMEM64, HLF, A2M, RAB11FIP2, DISP2, HCN3, GRM8, DOP1B,
MGLL, LUZP2, SPRR3, AMZ2P1, KCNH7, SNORD34, SNORD1C, SNORD26, ZBTB7C, GDAP1, PDE11A, ARHGAP12, ROR2, DDX25, KIAA0040, PRKCH, NAPEPLD, SNORD30, ADAMTSL1, WIF1, BSN, LIPH, AMIGO2, TMEM170A, SNORA23,
LTBP1, KLKP1, RTBDN, CKMT1A, NPTX2, UNC80, CHL1, RASD2, SNORD22, PITPNB, CAP2, SCN3B, CXCL16, NR1H4, GPR21, ISM1, SNORD36C, CADM2, STAR, RAPH1, ATP2B4, GSDMB, ZNF189, CRIP2, KIF5C,
PLD5, GRB14, GPR4, KDELR3, DSEL, SNORD117, HSPA4L, ZNF438, DOC2B, SESN3, IGFBP2, RTL1, SNORD50B, ARID5B, C11orf87, C14orf132, NAPB, SCAMP5, PTPRG, SLC4A7, NRCAM, VEGFC, TMEM198, CYP11A1, UST,
DBN1, NECAP1, SNORD29, MAFB, UTRN, SNORA62, NXPH3, TSPAN5, SNORA24, CEMIP2, KCNB1, HSPE1, ANKRD34C, STIMATE-MUSTN1, XKR4, PANX1, NOTUM, PRKAG2, ID1, SNORA4, KCNC1, DOCK5, DRD2, HAO1, CNTNAP1,
SLC1A3, SNORD45A, STX7, HABP4, TNFRSF19, TAP1, FAM107A, ITGA7, NIBAN2, CYP4X1, CKAP4, GABBR2, PDK3, SNORA75, CYP3A7, ADGRV1, ITGA9, SNORA71A, SNORD4B, SNORD42A, ITPR3, PLCB1, TK2, RNU4ATAC, CCL8,
CX3CL1, KLHL15, CYBRD1, FRAS1, PTPRZ1, RBM47, PITPNC1, C12orf75, MTX3, CXADR, ITGA11, FN1, SRGAP1, PRLR, MOCOS, CD9, CST2, ABCA1, PLEKHH2, GREB1, DYNC1H1, KCNH4, CLMN, RELN, LRRC8C,
ANKMY2, NDRG4, LY6G5B, MTMR12, SLC25A27, EFNA5, ATP2B1, CALCR, PRLHR, PRKAR2B, IQSEC3, FBXO40, AFF2, RANBP3L, AKAP12, PROCR, CD109, SNORD24, NXN, NID1, PAK5, ANKFN1, SNORD78, MYCNOS, TRIB2,
NELL2, PDE7B, REEP3, SGCD, TRPS1, PON3, SNORD27, ENDOD1, CPNE2, RUNX1T1, ACP3, ST3GAL1, SLC7A11, SYT1, CYP17A1, CDH12, MIR410, GNB4, SYNE1, PCBP3, CALN1, PDK1, KCNIP3, KCNT1, ARL5B,
SH3KBP1, B3GLCT, PIGR, ZNRF3, PDLIM3, SEMA7A, PTCH1, CD79A, TMEM87B, SFRP1, FBLL1, CBFB, PART1, IL27RA, PKP2, DNAJC15, GALNT9, LARGE1, HAVCR2, AHSA2P, AKIRIN1, AXIN2, SNORD47, KLF8, LRRN3,
CTSB, GLRA1, SYT14, SNORA2A, NHLRC3, STAMBPL1, SPINK7, WNT5A, HEPH, TESK1, TMSB10, SNORA8, TET3, LOC284788, SNORD49A, ANXA1, DPYSL3, PAWR, PCDH18, SYT4, SLC35F2, PLPP1, GPNMB, MTUS1, FITM1,
RNF20, CTSS, MAGI1, FRMD6, ITGA8, GRIP1, CDKL4, NR4A1, SCN8A, UBTD2, LY86-AS1, LIMK1, CAMK2N1, QTMAN, KIF3A, DCLK1, TOR1B, MUSTN1, SRRM3, RAPGEF4, CBL, TET1, MIR181B1, MSH5, CNR1
